Gene list: BPDE 41322 human GSE19510 sample 3379
Species: Homo sapiens
Database: Enrichr library Drug Perturbations from GEO
Study: GSE19510
Set type: genes differentially expressed after treatment with a drug or compound
Resource: http://www.ncbi.nlm.nih.gov/geo/

Up-regulated or higher (300):
ADAM9, TSLP, NDUFAB1, DCN, TP53I3, CD44, SCOC, CDIPT, PRKAR1A, TOB1, ABCC4, GBP3, ITGAV, TMSB4X, MYL12B, ANXA2, RPL34, NPTN, NLRP1, MMP1, PTTG1IP, SERPINB7, TMA7, TRIAP1, SOD1,
MAP1LC3B, COPB2, ATP6V1A, LASP1, DKK3, DYNC1I2, MORF4L1, LATS2, PRDX1, NEAT1, GABARAPL2, COXFA4, DCAF6, MT-ND2, ISG15, YPEL5, ACTR10, GET1, NABP1, SELENOF, PSMB3, FGF7, GBP1, DYNLRB1, MIR22HG,
RPL41, PCDH18, MT-CO1, LYPD1, RPL18AP3, CD63, ST13, H2AC6, H2BC12, GAS6, COMMD8, PPIB, PRDX6, SERPINE2, HSPA1A, APOBEC3C, LAPTM4A, PALM2AKAP2, ITM2B, S100A4, TCEAL9, CNN3, DSTN, SRPX, TPT1,
RPL29, STOM, TIMP2, ACTR3, ARL6IP5, PFDN5, SERINC3, SHC1, PSMD2, RAB1A, FOXF1, RND3, RFK, CYB5R3, ATP5MK, SDCBP, AXL, TALDO1, PPP2CB, MAFF, FRMD6, ATP5MG, NORAD, CDC42EP3, SEC31A,
TNFRSF11B, TUBA1A, TENT5C, TMBIM4, CHP1, CTSA, CRIM1, PRKCI, TIPARP, CDC50A, HSBP1, DNAJA1, H2BC5, NDUFA12, HLA-A, GNG10, LAMTOR5, RPN2, CCNG1, MYL6, H2AC19, CDK2AP1, RGCC, RPS27L, ANXA4,
WASHC2C, MORF4, MYL12A, RNF11, PDGFC, SBDS, EIF4A2, TMSB10, ATP6AP2, HEXB, MRFAP1, ARPC2, ATP6V1G1, TWSG1, TMEM263, CTSB, YWHAB, GTF3C6, RPS11, ADD3, AHRR, RPS19, CLU, DDX5, ATP6V0D1,
MYLK, MLLT11, VAT1, MAGED1, ACTG1, MT-CO2, CCN2, CAV2, CTSK, CFL1, CUTA, TAX1BP3, LPAR1, FTL, SNX3, CTSC, PTGR1, PCYOX1, IRF2BPL, CAV1, LRP11, UBB, TRAM1, CALM2, IGFBP7,
MT-ND4, SMURF2, BEX3, CNTN3, GTF2IP1, LGALS3, RPL9, HADHB, AP1S2, KCTD9, ITGA2, ZMPSTE24, MT1E, UBC, NPTX1, AMIGO2, MRGPRF, DYNLT3, EEF1A1P9, COX7A2, PDLIM1, OAT, CKAP4, TMEM35A, PSMB4,
PSAP, SH3BGRL, SCP2, LOC100505937, MT1HL1, BLOC1S2, ATP6V0E1, GPX1, WLS, EFEMP2, RPS5, SUCLA2, CAPN2, COX6B1, ZMAT3, UBA3, PRSS23, SAT1, MT-ATP6, ELOB, CD59, BTBD3, MEST, RRM2B, NDUFA13,
MFSD1, RBM24, PLK2, CDKN1A, WFDC1, ISCU, SERINC1, NECTIN3, RPS3A, MRPL36, MMADHC, ADAM10, EEF1A1, TCEAL4, B2M, EDIL3, NDUFA11, MSMO1, EMP3, RPS26, GNG11, GJA1, TMEM59, HLA-C, TM4SF1,
SARAF, OAZ1, LGALS1, UBL5, C12orf75, SERPINB2, GLIPR1, SPPL2A, F3, CYFIP1, TMEM123, ATP5MF, SPCS1, AK3, RPS15, STUB1, TMEM230, PAM, NCOA4, DUSP6, LAMP1, NXN, KRTAP1-5, RCN2, H2BC12L,
EID1, CD99, PARK7, MTCH1, TGFBR2, NEXN, TRHDE, PRDX4, TIGAR, HIGD1A, YBX3, PLS3, SKP1, BTBD1, TRIM22, RPL39, LRRN3, CALD1, RTN4, TRPA1, SRP14, SPARC, AP2M1, CHMP5, SLC38A2

Down-regulated or lower (300):
AARS1 ACTN4 ALDOA ANLN ANP32B ANP32E APEX1 ARL6IP1 ARPC1A ASNS ATF4 AURKA BANF1 BCAT1 BIRC5 BNIP3 BUB1B BUB3 BZW1 BZW2 CALR CALU CAPNS1 CAVIN1 CBX1
CCL2 CCNB1 CCT2 CCT3 CCT5 CDC20 CDC25B CDCA3 CDCA8 CDK4 CDKN3 CEMIP CENPW CEP55 CHAC1 CHCHD2 CKS1B CKS2 CNN2 COL15A1 COL1A1 COL1A2 COL3A1 COL4A1 COL4A2
COL5A1 COL6A2 COL6A3 COPRS COX8A CS CSE1L CSRP2 CTHRC1 DDIT4 DDX21 DEK DLGAP5 ECI2 EEF1B2 EFEMP1 EIF1 EIF2S2 EIF3D EIF3E EIF4A1 EIF4EBP1 EIF5 ENO1 ENO2
ERH ERRFI1 FABP5 FAM162A FBL FGL2 FLNA FN1 FOSL1 FOXD1 FTH1 GAPDH GARS1 GAS5 GDI2 GLO1 GMNN GNG5 GPI GREM1 GSTO1 GSTP1 H2AZ1 H3-3B HAS2
HBG2 HMGA1 HMGB1 HMGB2 HMGN2 HMMR HNRNPA1 HNRNPAB HSP90AA1 HSPA8 HSPD1 HSPE1 HTRA1 IGFBP3 IGFBP4 ILF2 ITGA5 JPT1 KIF20A KPNA2 KPNB1 LDHA LDHB LOX LOXL1
LOXL2 MAD2L1 MCM7 MELK MIF MIR1244-3 MRPL3 MTHFD2 NACA NARS1 NDRG1 NHP2 NME1 NNMT NOL12 NPM1 NSA2 NUSAP1 ODC1 P4HA1 P4HB PABPC4 PAICS PBK PCBP1
PCDHGA12 PCLAF PDK1 PFKP PFN1 PGAM1 PGK1 PGM1 PHB2 PHGDH PKM PLAT PLAU PLAUR PLP2 POSTN PPDPF PPIA PRC1 PRR11 PSAT1 PSMD14 PSMD8 PTGES3 PTMA
PTMAP5 PTP4A2 PTTG1 PXDN RACGAP1 RACK1 RAN RAP1B RBBP7 RGMB RNASEH2A RPF2 RPL10 RPL10A RPL12 RPL13AP6 RPL14 RPL17 RPL19 RPL21 RPL22L1 RPL3 RPL30 RPL32 RPL36
RPL36A RPL4 RPL5 RPL8 RPLP0 RPLP0P6 RPLP1 RPLP2 RPS12 RPS17 RPS18 RPS2 RPS20 RPS23 RPS25 RPS28 RPS29 RPS3 RPS7 RPS8 RPSA RRM1 RRM2 RTRAF S100A16
S100A6 SACK1D SACS SDC4 SEC13 SEC61G SERPINE1 SERPINH1 SH3BGRL3 SHCBP1 SHMT2 SLC1A5 SLC25A5 SLC25A6 SLC7A5 SLIRP SMC4 SMS SNHG1 SNHG16 SNHG6 SNHG8 SNRPB SNRPD1 SNRPF
SNRPG SPON2 SRM SRSF2 SURF4 TAGLN TAGLN2 TFPI2 TFRC TGFBI THBS1 TIMM10 TIMP1 TIMP3 TMEM158 TMEM258 TNC TOMM5 TOMM7 TOP2A TPI1 TPM4 TPX2 TRIM28 TRIP13
TRMT5 TUBA1B TUBA1C TUBB TUBB3 TUBB4B TUBB6 TXNDC5 TXNIP TYMS UBA52 UBE2C UBE2S UBE2T UHRF1 VCAM1 VDAC1 VDAC2 VIM WARS1 XPOT YBX1 ZFAS1 ZWINT ZYX
